Set: SARS-CoV MA15_Day1-PFU-10^3_None_GSE33266
Species: Homo sapiens
Database: Harmonizome dataset GEO Signatures of Differentially Expressed Genes for Viral Infections
Study: GSE33266
Link: http://www.ncbi.nlm.nih.gov/geo/query/acc.cgi?acc=GSE33266
Set type: virus perturbation
Association: gene-virus associations by differential expression of gene following viral infection
Measurement: gene expression by microarray

Increased expression (300):
CDK16, NRL, TIGD4, SCAI, WWC2, C7, XPNPEP3, PDLIM7, AMBRA1, THAP3, IL1B, XDH, C1orf116, PACRG, ADA2, HBG2, NQO1, GRM4, EIF2B5, CDHR1, TNFAIP8, MRPL16, TNRC18, AVPI1, ACSL3,
ABCD3, RTN4RL2, MSH5, PKD2L1, CD53, TNPO2, RXFP2, LCP2, MBD5, ZMYND8, WNT11, IFT57, TMEM174, GK5, AHNAK2, PCDH20, DERL1, ROPN1, GNL1, DCLK3, CNN1, LOC644189, SPEN, ZNF14, LOC100507630,
GSK3A, WDR11, GABARAPL2, CNOT10, GPAT2, TESPA1, CHD9, IGF2BP1, CARNS1, LGI1, ACER1, HSPB7, TTF2, ZNF197, NTF3, KIR3DL1, GALNT12, CEP97, SPCS2, GJB5, ACTB, RIF1, TRPV4, POLR1E, ATP5MGL,
AMOT, LHX8, STIM1, RYR2, UPF3B, SNAPC4, RIN2, CNNM1, MAP2K5, CCDC18, GTF2H4, SPATA31G1, CBX3P2, ID3, SLC30A5, PRSS58, UBE2C, N4BP1, NACA, TMEM33, CORO1C, GNAL, GULP1, LMX1A, DDX3Y,
ALOX12P2, LSM11, RNF5, PEX26, INTS9, MOV10, ZNF721, ARIH1, CHAC2, CASP3, CXCR3, PRSS45P, PCDHGC5, HES3, CNTN4, SPRED2, CLEC4G, MYL12A, RPL37P3, SLC12A9, RAB8B, POLR3G, ZNF506, RPL31, EDF1,
TMA7, ADAMTS5, DNM1L, SUCLG1, SLC22A1, IRAK1BP1, PPP1R3F, PPME1, SOCS3, PLD6, ARHGDIB, TERF1, ZC3HAV1L, ZFC3H1, CTXN2, CHMP2A, PSMC3, CCNE1, TMEM130, PHACTR1, ANKRD13B, CTNND2, PEX13, ACTN4, JMY,
DUS3L, LPGAT1, SPACDR, COX7C, CLCN7, PPARA, KRT32, EMX2OS, KCTD2, KIF18A, SAMD14, TIMM23, ADAM19, EP400, RPL18A, FANCD2, SGTB, CD151, PNPLA7, RASD1, PCGF1, MICALL2, USO1, APLF, TRDMT1,
PPP1R3B, DPY19L1, NUP43, HOXC4, RGS9, NUPR1, LOC728637, ASIC5, HJV, IL17A, ZNF77, NIPAL2, ZBTB26, FOXO3, PRR15, BTK, LTBP1, POU2AF3, FBXL20, FAM107A, TMEM132D, ZNF34, ENAH, CCDC89, C9orf85,
PLA2G2A, ZNF215, XPO6, CCDC85A, NDUFV1, STMN1, ATP1A2, RPL8, SEC24B, GPR18, NOX3, ATOH8, OR10X1, PAFAH1B1, ZNF501, SRA1, SH2D5, ZBTB4, OLIG2, LOC100506100, ASTN2, ACSL6, PRDM11, HEMGN, TRIP4,
ACE2, FMO4, ATP6V0A4, ASAH1, SETD6, SLAMF6, MLX, SCN8A, CENPQ, RNASEH2B, MOSPD2, GARIN5A, P2RX6, MAGI3, PDE3B, NR1I3, DNAJB7, ODF1, TNS3, STATH, MLH3, ZNF205, SHH, S1PR5, SNX30,
ALLC, DCPH1, DERL2, MRPS23, ASF1B, KLHL34, CD82, UTP20, NDRG3, NAT8, NTRK2, XIST, ACRV1, IBTK, TTI1, AFF3, ANP32B, CHST5, CDK19, ALDH1L1-AS2, OAZ2, RBM47, HPN, KLHDC8A, GCLM,
SLC35C1, CLPTM1L, CXCL12, PHF7, USP6NL, MED26, ANKS6, GPR19, SWSAP1, MSH2, NDUFC1, ZNF532, PRB4, DUX1, SPAG6, ZNF280A, PKHD1L1, TMEM102, TSPAN13, RRM1, DHX58, CLDN4, TCEANC, PIP5KL1, CARD11

Decreased expression (300):
GNE ENG PSMA8 EIF2B1 SLC3A2 PI16 MRPS10 LRRIQ4 PITPNB LOC100147773 STAG2 FHOD3 ANGPTL1 ELMO3 PGK2 LRRC17 RIOX2 TBC1D27P TNNI3K MX2 GP6 NPAS2 RHOC SLC1A7 TRAT1
AACS RHOXF2B PATL2 MAGEA1 PRPF38A PCBP3 AKAP3 LCE1A EGFL6 NEU4 ZBTB25 UNC45A EPHX1 ADAMTSL4 OST4 APTX RRP12 PHLDB1 VDAC1 EXOSC2 LOC100128288 ZNF107 SRM AMD1 RCOR1
NTPCR GATAD2A FHIP1A RPLP1 SACM1L MIR646HG USP8 TMEM115 ZNF236 SPIC TAS2R16 NCS1 ADAM3A GPR33 SRSF7 POU2F1 PCDHGA9 SAMD4A LRP6 TNFSF9 QNG1 CSDC2 CD3G CIBAR2 PYGO2
MAFB ZCCHC8 STAC3 FUT1 KIF2B IFI44L TFAM CALR SEC23IP GPC5 FAM193B STYXL1 AARS2 TRMT2B REV1 AMBN C3 PIK3R2 B3GNT2 UBE2R2 DPEP3 SLC12A4 FDXACB1 RNASE6 NDUFB2-AS1
MYO6 LPCAT2 TIAM1 ACBD3 SRGAP1 BHLHE40 GALK2 MGRN1 PLEKHA8 TIMP2 HDDC2 ST3GAL2 COMMD2 TGFBR2 PUS10 RABGAP1 SELENOH SYNE2 OR1I1 MOB3A PPY MGC34796 KIR2DL3 SCN3A AASS
SFXN5 HECTD4 IL9R TRIM52 GAL FHL2 MAP3K14 YIPF2 MAD2L1 FGF3 TAOK2 FASTKD5 PRR3 SLC10A4 PIM3 OLAH P2RX5 DSG2 MAGEA3 LRIG1 ALOX15 ARF5 FGF9 FAM95B1 TMEM14B
TTTY3 TCERG1L SH2D4A RBM17 NAT8B HYCC2 TRIM39 DOP1A DDX52 FRY BPIFC PGM1 TOM1L2 FES COPA SNHG9 DRC11 CES5A GRSF1 SANBR CTDP1 SH2B2 GPX2 IL10RA ATAD1
UGT1A6 SNX17 MBTD1 ZNF226 KHDRBS1 UBE2V1 ERN1 GRAMD2A KRTAP3-1 PLAU HSPA2 WRN FSD1 OR1D4 TMEM161B NFYB MTRR ALX3 DIRAS1 BTC MOGAT2 USF1 CLIC3 TTC6 DCUN1D3
LYPD5 SOWAHA TSPAN9 SLC6A9 CYP2U1 FGF19 H4C2 OGN MYO1G HHAT C1orf216 CD276 ZCCHC3 IL36RN DSN1 TUBAL3 LDLRAP1 SH3GLB1 S100P NUFIP2 RFX7 CLCN1 NOL10 PRDX1 IL18R1
ZNF644 FARSB USF2 ANKRD40 C1D RPS28 SCARB2 FKBP7 AGL OR11H4 ADSL ARID3A CIMAP1D CACNB1 HOXB2 TRMT6 FSCN3 SEC14L1 B4GALT5 ATL3 ICA1 PCM1 PIAS3 LZTS2 SPCS3
PGLYRP3 HERC4 MPHOSPH10 C10orf105 VMA12 CLEC14A TMEM204 ZNF160 NLRP4 PCBP2 RPL14 CCL7 SLC17A3 ALMS1P1 RIPOR3 NDUFA1 RALB HSFY1 CIROZ PLAA SOX8 MAF1 ADAMTSL2 MIR23AHG ANTKMT
CPLANE1 CSNK1G3 MAN1A1 LOC100505622 NCOA2 ATP6V0E2 PKD1 TAF7L IQSEC2 ICA1L TSPAN4 UBE2O THUMPD1 POLM TUBA3E LOC100130560 TCEAL9 CLEC12B APEX1 POLR3H SGCE DENND1B GDAP1 SEPTIN4 RNF157
